Organism: Homo sapiens
Source: Harmonizome dataset Tahoe Therapeutics Tahoe 100M Perturbation Atlas
Set type: drug perturbation
Association: gene-drug perturbation associations by differential expression of gene following drug perturbation
Measurement: gene expression by RNA-seq

Increased expression (100):
SOD2, HDAC9, HIVEP2, VEGFA, GBE1, IGFBP3, KCNMA1, EEF1A1, LDHA, ZSWIM6, GAPDH, NAV2, MSN, MYH9, JMJD1C, APLP2, RND3, TRIO, FNDC3B, SPARC, EDIL3, IGFN1, ATXN1, RBMS3, EEF2,
PHLDA1, C3, MAGI2, MYOF, PABPC1, SRRM2, CD44, KYNU, B2M, PDE10A, ARRDC3, P4HB, FNIP1, PKM, BRD2, LAMC1, VMP1, UBA6, FRMPD4, TNS3, LRRFIP1, NEDD4L, SYNJ2, HILPDA, KDM2A,
IFIT2, RBCK1, PPP1R15A, DST, COL8A1, HERC4, EIF4G2, TNIP1, EGFR, NR3C1, GOLGB1, LOXL2, MBNL1, ZHX2, ATP2B1, SMG1, C6orf62, MMP12, FTH1, KTN1, ZMIZ1, USP47, PTEN, SPTBN1, COL6A3,
PLOD2, PRKCE, AFF3, ANO6, CADM1, RUNX1, DSTN, PGM3, MCL1, RHOBTB3, HSP90AB1, CITED2, HNRNPA1, BNIP3, HSP90AA1, ENO2, RBFOX1, GOLGA4, INTS6, EIF2AK2, SLC41A2, HSPA9, ZFP36L1, ADM, LCOR

Decreased expression (100):
TPT1, IER3, GLIS3, TMSB10, VIM, HLA-B, PTMA, ZMYND8, COL1A1, BASP1, RPS24, ACSL4, HSPA5, AKAP12, P4HA2, FN1, RPL35A, SCD, FTL, MARCKS, WSB1, KDM3A, SFRP1, GNAS, CAVIN1,
ACTG1, OGA, KPNB1, TUBB, VCL, FRMD4A, TMSB4X, PNRC1, NPEPPS, NRN1, PGK1, ARL6IP1, HIF1A, HSP90B1, AHNAK, PAPPA, CUL4B, NUCKS1, RPLP1, IQCJ-SCHIP1, FAM20C, RPS27A, SLC38A1, YWHAZ, PJA2,
ELL2, BICC1, RPL38, THBS2, NAMPT, RPS21, RPL26, ST13, COL1A2, RAD21, IRF2BP2, SDC4, SLC25A36, ANXA2, RTN4, CD2AP, KLF6, IQGAP1, RRBP1, THBS1, STAU1, CTSD, ANKLE2, TMEM123, SRGN,
RPS4X, TMEM263, SF3B2, TPM4, ARPC2, CANX, ITGB1, RAI14, RPL34, TCEAL4, RPL12, NPR2, RSL1D1, SEPTIN7, RBM39, PTPN12, RPL36A, TFPI, ABCA1, HMGA2, NAP1L1, HDLBP, DDX17, RPS3, CCDC47

Set: LY-2584702 (tosylate salt)_SNU-423
LY-2584702 (tosylate salt) perturbation in SNU-423 cell line (Tahoe Therapeutics)
